Organism: Rattus norvegicus
Source: Enrichr library DrugMatrix
Set type: genes differentially expressed in rat or human cells and tissues after a compound
Resource: https://ntp.niehs.nih.gov/drugmatrix/

Up-regulated or higher (299):
Rab11a, Pebp1, Rbbp7, Ufsp2, Vps29, Ugt2b15, Fmo1, Kti12, Wdr12, Fabp1, Psma6, Cyp2e1, Cdc50a, Srm, Atp6v0b, G0s2, Haao, Naxd, Atp5f1a, LOC120101643, Mrpl43, Atp5mc1, Pfdn5, Ssr2, Tnfrsf9,
Gadd45gip1, Ndufb5, Amfr, Psma2, Pitpnb, Commd5, Serpina10, Cyb5a, Vps25, Dcxr, Mrps33, Pabir1, Psma5, Acsm2, Cela1, Tmem256, Cstb, Upb1, Acsl4, Nubp1, Rps5, HSD3B, Ndufb11, Atp6v1h, Mrpl28,
Timm10, Mrps11, Sephs2, Glyatl2, Pdcd6ip, Dram2, Dph3, Pigr, Tubb4b, Uxt, Pfdn1, Apcs, UGT1A6, Puf60, Cyp2c6, Pon1, Acadvl, Clu, Serpina3c, Ftcd, Rps8, Eif3h, Psmb4, Mpc1, Pklr,
Timm17b, Aadac, Churc1, Hrg, Hsd17b6, Rarres2, Apoc1, Cul3, Yipf5, Gc, Slc2a2, Fasn, Slc22a1, Gnpnat1, Fkbp11, Mtch2, Eif2s1, Yrdc, Cox7b, Arg1, Cisd1, Sec11a, Cope, Rpl39, S100a16,
Serpina3n, Vkorc1, Sult1a1, Farsb, Mrps7, Pcbp1, Rab5if, Mat2b, Cyp2c22, Polr1h, Tarbp2, Rpl12, Reep6, Mbl1, Lgals8, Psmd1, Ube2v2, Tram1, Fetub, Aadat, Mtss1, Psmd13, Atp5f1c, Isca2, Ndufb7,
Acyp1, Hacl1, Txn1, Rpl35a, Hsd17b2, Ang, Rps17, Hnrnpf, Serpina3m, Nme2, Akr1d1, Gsr, Nfe2l2, Oaf, Tmem223, Slc37a4, Mrpl18, Smim14, Hoga1, RGD1563521, Rps3a, C9, Trap1, Alb, Bcap31,
Ran, Pfkfb1, Dazap1, Asgr2, Atp6v1f, Cops9, RGD1561181, Cp, Ccl22, Sdhd, Park7, Itih3, Ibsp, Tmem205, Gamt, Nipsnap1, Crb3, Proc, Fth1, Perp, Timm13, Scp2, Pop5, Eef1b2, Rps6,
Stard10, Rps19, Tmem147, Mtx2, SULT1C1, Cyp3a23-3a1, Cfi, Apoa5, Baat, Ca3, Itih4, Havcr1, Cmpk1, Dnaja2, Selenoh, Psmb7, Arf4, Mrpl53, Pxmp4, Emc3, Gcgr, Rpl32, Fmo3, C2, Manf,
Ndufv2, Gemin6, Lage3, Eif2s2, Mrps25, Cmbl, Cyp51, Slc10a1, Bri3, Ndufa5, Plbd2, Herpud1, Uqcc2, Tbca, Sult1e1, Cox7a2l, Apoa2, Cib1, LOC679725, Ctsh, Rpl23, Luc7l2, Tmem208, Mrpl14, Gchfr,
Zfand6, Agxt2, Pacc1, Stat3, Tuba1b, Ndufs2, Fmo5, Gsta3, Araf, Ppdpf, Gjb1, Mrpl16, Rps10, Nme1, Timm21, Xylb, Pts, Grpel1, Tceal8, Timm8a1, Clp1, Serpind1, Lyplal1, Wfdc2, Rbp1,
Hcfc1r1, Akap4, Rnd2, Gbe1, Cdo1, Calm2, Mrpl41, Gsta2, Ube2b, Mrps14, Gne, Map2k5, Lrp11, Fabp2, Masp2, Cyp3a18, Ppp1ca, Higd2a, Bet1, Pbld1, C5l1, Cmc1, Icam1, Dmac1, Rps15,
Ccs, Cdk9, Ndufb8, Nr1h4, Ebpl, Pyroxd2, Cxxc5, Cept1, Dusp11, Jade1, Spcs3, Cyp2a2, Slc22a18, Khk, Tars1, Hadh, Prelid1, Gckr, Hnrnpm, Prdx4, Nupr1, Vdac3, Rbis, Rps20

Down-regulated or lower (301):
Abcc2, Abcc6, Acaa1b, Acaa2, Acadm, Acads, Acat1, Acox1, Acox2, Acsl1, Acsl3, Acss2, Acta2, Acy1, Adamts1, Adamtsl4, Adh1c, Adipor2, Adtrp, Ahcy, Aif1, Ak2, Akr1a1, Akr1c14, Akr7a3,
Alcam, Aldh3a2, Aldh6a1, Anp32a, Apoe, Arap1, Asic3, Tat, Atf3, Atp5mc2, Atp5mc3, Atp6ap2, Azgp1, Banf1, Bckdhb, Bkgd, Btg2, Bzw1, C13h1orf115, C4bpa, C4bpb, Canx, Cavin3, Cbs, Ccl6,
Cd14, Cd302, Cd63, Cd74, Cdh1, Ces1e, CES5, Chchd3, Chkb, Chst10, Cib2, Cideb, Clec4f, Cmtr1, Cnn3, Coa5, Comt, Cox19, Cpn1, Creg1, Crym, Csrp1, Ctsc, Cuta, Cxcl12,
Cyp2c11, Cyp2f4, Cyp4f6, Cyp7a1, Dab2ip, Ddc, Decr1, Dgat2, Diaph1, Dusp2, Dusp3, Ebp, Echdc2, Eci3, Eif5b-ps1, Emc10, Enpp3, Esd, Etf1, Etfb, Fabp7, Fads1, Fahd2a, Fam120a, Fam3a,
Fbp1, Fbxw11, Fbxw5, Fcna, Fdft1, Fgb, Fh, Fos, G6pc1, Gadd45a, Gars1, Gck, Gclc, Gclm, Gda, Ghdc, Glod5, Gnmt, Grhpr, Gstm1, Gstt3, Gusb, Hal, Helz2, Hhex,
Hmga2, Hmgcr, Hmgcs1, Hmgn1, Hnrnpk, Hp, Hprt1, Hspa5, Hspe1, Idi1, Ier2, Igfbp3, Inmt, Insig2, Ip6k1, Irf2bpl, Jun, Kank1, Katnbl1, Kcna2, Kif2c, Klf6, Pnp, Lamtor1, Lcat,
Ldha, Ldhal1, Lhpp, LOC100125365, LOC120102456, LOC302085, Lrp1, Maob, Marchf6, Me1, Mfsd2a, Mgat3, Mrfap1, Mrps5, Msmo1, Msrb1, Mtarc2, Mvd, Mvk, Myd88, Myh9, Napa, Ndufa3, Ndufaf8, Net1,
Nfib, Nlgn2, Nptxr, Nr1h3, Nrep, Nsdhl, Optn, Osgin1, Pah, Papss2, Parp16, Paxx, Pck1, Pdia3, Pdia4, Pdia5, Pdk4, Pecr, Pemt, Pet100, Pgap6, Pgrmc1, Pgrmc2, Phlda3, Plau,
Plk2, Plpp3, Pmvk, Pnrc1, Pon2, Popdc2, Ppp1r3c, Prodh1, Prph, Psmb3, Psme1, Psme4, Psmg1, Pttg1ip, Rab38, Rack1, Rad23b, Rai14, Rbm25l1, Rbm8a, Rbpms2, Rcbtb2, RGD1309362, RGD1564906, RGD1565157,
RGD1565889, Rida, Rnf10, Rpl10, Rpl10a, Rpl18, Rpl6, Rps11, Rpsa, Rrp7a, RT1-Da, Samm50, Sdf2l1, Sdhb, Secisbp2l, Selenbp1, Serf2, Serping1, Sft2d2, Shmt2, Sigmar1, Slc25a25, Slc25a3, Slc25a30, Slc27a2,
Slc38a2, Slc40a1, Slpi, Smpd1, Snrnp25, Sparc, Spon2, Spp2, Sptbn1, Srd5a1, Stac3, Stt3b, Sub1, Suclg1, Sult2a1, Sumo3, Sypl1, Tacr1, Tbce, Tcp1, Tfrc, Tgm2, Timm23, Tle5, Tln2,
Tmbim6, Tmed9, Tmem14c, Tmem150a, Tmem176a, Tmem254, Tmem53, Tmem97, Tollip, Tpt1, Tsku, Tst, Ttn, Tyrobp, Uqcrc2, Urah, Use1, Vegfa, Vps51, Vtn, Wbp1l, Wbp2, Wdr83os, Zfp36, Zfp36l1,
Znrf1

Gene list: Tocainide-224 mg/kg in Corn Oil-Rat-Liver-3d
